Organism: Homo sapiens
Source: Enrichr library LINCS L1000 Chem Pert
Set type: genes differentially expressed after treatment with a drug or compound
Resource: https://clue.io/

Up-regulated or higher (119):
ABAT, ABCA1, ACTL6B, ADAM11, ADCK2, ADIPOR1, AK2, AKR1B1, ANGPTL2, ANKRA2, ANXA11, ANXA2P1, ANXA2P2, AP1S1, AP1S2, AP2S1, APOE, APOO, APPBP2, ARHGAP33, ARHGAP35, ARHGAP6, ARHGEF6, ASB4, ASRGL1,
ATP1B1, ATP5F1D, ATP6V0A2, BAP1, BBX, BCL10, BRCA2, BZW1, C6orf62, CACNA1D, CACNG4, CACNG5, CASP1, CCDC25, CCND1, CDC40, CDHR1, CDK10, CDK16, CLN3, COL1A1, COX16, CROCC, DDX28, DYNC1LI1,
EBF2, ECEL1, EDEM3, EGFR, ELAVL1, EMX1, EN1, EP300, EPOR, ERG, ERGIC3, ERLIN1, FMO2, GCFC2, GOLGA1, HBB, HLF, HLTF, HNF4G, HNRNPAB, IQCH, ITCH, ITGB3BP, JPT2, LAP3,
LDAH, LOXL1, MAIP1, MAP2K2, MAP4K5, MTMR7, NABP1, NBR1, NCR3, NFE2L2, NPC1, NPEPL1, P4HTM, PACRG, PGAM1, PGRMC1, PKLR, PKP3, PRC1, PRDX1, PTMA, RAD51C, RBM15B, REEP4, REX1BD,
RFPL2, SIGLEC8, SPACA9, SPICE1, SSBP2, STAMBP, TAF4, TCF12, TGFB2, TOMM70, TSKU, TSPOAP1, UBE2C, WNT7A, WSB2, XK, YKT6, YRDC, ZNF512B

Down-regulated or lower (166):
FGA GZMK CDC14B B4GALT4 ID4 ANKRD13C-DT TIMCC CHKA FPR1 RAB27A GPATCH3 ITGB4 SLC5A6 HNRNPH3 CD84 BHLHE40 OXSM RPN1 COMMD8 TMCO1 ATF1 CALCRL COPZ1 MIA2 SUGCT
ATRX FZD7 AP2B1 CALM1 CACNB2 LSR ADAM20 CCNC CNOT7 GPR161 DDR1 ALDH4A1 C2CD2 IKBKB HROB RPS6KA1 BAIAP2 INTS3 ABI2 IL16 ETF1 CLDN18 CDK16 PSMG1 ASGR2
LINC01565 CLEC5A BMAL1 FXYD6 DAXX CHIC2 HOOK1 H2AZ2 ATP6V0A2 COL4A3 CROCCP3 APOC4 CTSE SKP1 ENPP1 CWH43 NRIP1 CDC20 ID3 CPOX ADAMTS7 KIF5B NPR1 EVX1 CFAP410
CYP2A7P1 CACNB1 UGDH GRN ZNF821 DLEC1 CALM3 LHCGR GATA2 ADCY9 CEP68 ELF4 DCAF6 EFNA4 CD86 GAP43 DNPH1 ZNHIT6 DSP DDX19A CD63 ARF4 LRRC41 FXYD7 BTN3A1
FZD1 GRB14 AJAP1 ELK4 DCUN1D4 BBIP1 BRCA2 GRK3 HESX1 CD80 CD47 ID2 PRUNE1 GRM4 AKT1 EIF6 HLA-DRA TFDP1 DCK FBXO11 TRAPPC6A ENSA POLR2K ATP5MJ TMEM230
ARHGEF7 ZNF79 DECR2 TRIM2 HFE ASB4 CDKN2D KAZN ARHGDIB BLOC1S1 FAM50A NUP133 ASB1 ABHD6 CD4 ITSN2 EIF2B3 OXCT1 FER KYAT3 CLU ANAPC5 RUVBL1 COL10A1 CARTPT
HOXD11 DIPK2B ATXN7L1 COMT ESRRG CCDC30 INPP5D CTAG2 DUSP22 ERAP1 HLA-DMA ALG12 ENOPH1 DLX5 H2BC8 CHD3

Gene list: CPC006 PC3 24H-mln4924-11.1
